Organism: Rattus norvegicus
Source: Enrichr library DrugMatrix
Set type: genes differentially expressed in rat or human cells and tissues after a compound
Resource: https://ntp.niehs.nih.gov/drugmatrix/

Up-regulated or higher (347):
Abhd2, Acaa1b, Acaa2, Acadm, Acadvl, Acsl1, Acta2, Adh4, Adtrp, Auh, Ahcy, Ak3, Akr1a1, Akr7a3, Akt2, Amacr, Ang, Anpep, Aox1, Apcs, Apoa1, Apoc1, Arf4, Arl5a, Arl8b,
As3mt, Asgr1, Asic3, Atosa, Atp2b1, Atp5f1d, Atp6v0b, Atp6v1f, Azgp1, Baat, Brd2, Bsg, C10h5orf15, C1qa, C1qb, C1s, C5h1orf210, Ca5a, Cand1, Canx, Cavin3, Ccnt2, Ccs, Cd74, Cdc50a,
Cdh1, Cdh17, Cebpa, Cela1, Cept1, Cert1, Cfl1, Chka, Churc1, Cib2, Cideb, Cisd1, Cldn3, Clic2, Cltc, Cmbl, Cmpk1, Comt, Copb2, Copz1, Cpne3, Cpq, Cpt1a, Cpt2, Creg1,
Crem, Crot, Crym, Csad, Csrp1, Cstb, Cth, Ctsc, Ctsl, Ctss, Cxcl9, Cxxc5, Cyp2a2, Cyp3a23-3a1, Cyp3a9, Cyp4f6, Cyp8b1, Dctpp1, Ddc, Ddx6, Decr1, Depp1, Desi2, Dhtkd1, Dmgdh,
Dnaja2, Dnajb9, Dnajc3, Dpys, Dram2, Ebpl, Eef2, Ehhadh, Ei24, Eif2s1, Emc3, Enpp2, Ephx1, Ephx2, Erp29, Etf1, Ethe1, Exosc4, Fabp7, Fads1, Fads2, Fahd1, Fam111a, Fbxo9, Fgb,
Fth1, Fuca1, G0s2, G6pc1, Galnt2, Gamt, Gch1, Gchfr, Gck, Gckr, Gda, Gdi2, Gjb1, Gk, Glul, Grhpr, Grpel1, Gsr, Gsta2, Gstm1, Gstt1, Guk1, Hacl1, Hadh, Hadhb,
Hao2, Herpud1, Hibadh, Hid1, Higd2a, Hsd3b7, Hspa13, Hspa5, Hspa8, Iah1, Idi1, Il6st, Insig2, Irf2bpl, Isyna1, Itm2c, Ivd, Kdelr2, Khk, Pnp, Lamp1, Lamtor2, Ldha, Ldhal1, Litaf,
Lman1, Lman2l, LOC120101643, LOC302085, LOC366772, Lrp6, Ltap1, Lypla1, Macrod1, Maf, Mag, Marchf6, Mbl1, Mcee, Mdh2, Med23, Mgmt, Mgst1, Mogs, Mpc1, Mpst, Mrpl16, Mrpl32, Mrpl41, Mrpl43,
Mrpl50, Mtdh, Mxd4, Nap1l4, Ndufb8, Nfe2l2, Nherf1, Ninj1, Nipsnap1, Nipsnap3a, Nit1, Nit2, Nme2, Nr1h3, Nt5e, Oas1k, P4hb, Paics, Pccb, Pck1, Pdk1, Pemt, Pfdn1, Pfdn5, Pfkfb1,
Pgk1, Pgrmc1, Pgrmc2, Pigr, Plau, Pld2, Plekhb1, Plg, Plpp3, Pold4, Polg, Ppdpf, Ppm1a, Prdx1, Prdx2, Proc, Psma2, Psma4, Psma6, Psmb4, Psmb9, Psmd3, Psmd4, Psme2, Pts,
Puf60, Pxmp2, R3hdm1, Rab8b, Rarres2, Rbbp7, Rcl1, RGD1309362, RGD1561181, RGD1565157, RGD1565889, Rida, Rita1, Rnf128, Rnf5, Rpl10a, Rpl18, Rpl29, Rpl35a, Rpl39, Rpl6, Rps10, Rps11, Rps17, Rpsa,
Rrbp1, RT1-Da, Sc5d, Sdf4, Sdhb, Sdhd, Sec23b, Secisbp2l, Selenof, Serp1, Serpina3m, Serpina7, Sigmar1, Slc10a1, Slc16a1, Slc22a1, Slc22a7, Slc25a30, Slc37a4, Slc40a1, Slc4a4, Slc66a2, Slc6a13, Smim14, Snapin,
Socs2, Sod1, Spp2, Srsf5, Ssr2, Ssr3, Ssx2ip, St3gal6, Stac3, Stmn1, Stmp1, Stt3b, Sult1e1, Tfrc, Tln2, Tmbim6, Tmem14c, Tmem183a, Tmem205, Tmem256, Tmem53, Tmt1a, Tor1a, Tpt1, Trappc5,
Trim11, Trir, Tspan12, Tstd3, Ttc1, Txndc15, Ubqln1, UGT1A6, Upb1, Uqcrc2, Vmp1, Vps29, Vtn, Washc3, Wbp1l, Wbp2, Ybx1, Yif1a, Yipf1, Ywhah, Zfp36l1, Znrf1

Down-regulated or lower (253):
Lhpp, Prps1, Inhbe, Ssna1, Dapk1, Sdf2l1, Mrps35, Tbca, Tst, Abcc6, Babam2, Map2k5, Serping1, Nlgn2, Mat1a, Rnf130, Rpl10, Tm4sf4, Cyp2c6, Acox2, Serpina10, Tacr1, Pacc1, Cyp2e1, Wfdc2,
C4bpa, C9, Serpina3n, Ugp2, Pon2, Tsku, Swi5, Popdc2, Acyp1, Gnmt, Jade1, Rad23b, Ces1c, Sert1, Adh1c, Itih4, Ola1, Mrps23, Cyp2c22, Ndufv2, Dus1l, Xpo7, Tnfaip1, Srd5a1, Micos10,
Sult1a1, Kcna2, Paxx, Prodh2, Pah, Rbis, Polr2i, Sar1b, Tmem97, Psme4, Smad5, Cfi, Ppa1, Hal, C18h18orf32, Actl6a, Pecr, Gnb1, Nedd8, Dab2ip, Dhrs1, Kmo, Ndufs7, Polg2, Btf3,
Klkb1, Hpn, Cd302, Pdia3, Abcb11, Selenop, Msmo1, Sptbn1, Alb, Ccz1, Ubl4a, Cul3, Cyp3a18, Mtarc2, Sec11c, Pmvk, Pmpca, Icam1, Tars1, Cops4, Fasn, Bckdhb, Nptxr, Chst10, Acadl,
Tollip, Prph, Rpl12, Akr1c14, Rps6, Alad, Scn4a, Ca3, Tram1, Spcs3, Tcp1, Apoa2, Slco2b1, Lyve1, Vps51, Slc25a3, Hrg, Avpr1a, Slco1a1, Mrps5, Rps15, Hp, Emc10, Psmc1, Otc,
Reln, Pgam1, Peli1, Hspb8, Cxcl12, Haao, Vdac3, Hmga2, Atp5mc3, Reep6, Osgin1, Eef1b2, Rpl32, Adamtsl4, Serpina3c, Ftcd, Acox1, Aldh3a2, C1qbp, Mgat4b, Cyp1a2, Ppp1r3c, Ung, Apoa5, Nrbp2,
Hspe1, Cox18, Aif1, Retsat, Il33, Sumo3, Ugdh, Tmem150a, Echdc1, Rbp1, Rps8, Mmp2, Fahd2a, Uox, Ndufa3, Cyp2c11, Cyp7a1, Pitpnb, Urah, Ufsp2, Tat, Nrep, Snw1, Fabp1, Serpind1,
Sparc, Adora3, Lig1, Rpl23, Rnf10, Uba2, C4bpb, Pklr, Faap24, Atp5mc1, Ccl6, Pabir1, Zfand6, Hnrnpm, Bcas2, Mrpl28, Yars1, Pkig, Fam98a, Arap1, Cyb5a, Sars1, Mal2, Gls2, SULT1C1,
Stat3, Tubb4b, Ibsp, Prodh1, Snrnp25, Ppif, HSD3B, Gc, Aldh6a1, Txn1, Hsd17b6, Dgat2, Esd, Acsl4, Itih3, Cpb2, Adhfe1, Use1, Fetub, Cox5a, Pttg1ip, Ghdc, Mgat3, Psmc2, Sult2a1,
Hnrnpk, Ndufb11, Nr1h4, Cyp2f4, Banf1, Pon1, Phb2, Hsd17b2, Numb, Acy1, Rab38, Zfp469, Tmed7, Ccl22, Ndufb10, Ndufb7, Luc7l2, Tmem176a, Txnip, Glyatl2, Etfb, Glod5, Psmg1, Mtarc1, Cdo1,
Ammecr1l, Psma5, Gsta3

Set: Catechol-195 mg/kg in Saline-Rat-Liver-1d
